Organism: Homo sapiens
Source: CM4AI KOLF21J CRISPRi Gene Perturbation Atlas, Harmonizome

Up-regulated genes (222):
ACE2, ACOX3, ADAMTS7, AEN, AKR1C2, ALOX5AP, ANXA10, ANXA13, AOC1, AOC3, APC, ARSF, ASGR2, BBOF1, C17orf113, C19orf67, C1orf105, C1orf232, C5orf15, CACNA1S, CACNG1, CARD16, CASQ2, CCDC198, CCDC9B,
CD1C, CD300LF, CD34, CFAP65, CHRM1, CIMIP2B, CMPK2, COL19A1, COL26A1, CRH, CRYAA, CSNK2A3, CXCL16, CYP4A11, CYP4F12, DBX2, DLX2, ELAVL2, ELF2, ELOA2, ELOVL3, ERICH4, FABP2, FAM177B, FAM8A1,
FAM90A12, FBXO47, FCER2, FGF17, FOXA2, FOXC2, FOXN1, FSHR, FXYD6, FYB1, GAD1, GARIN6, GBP4, GCKR, GCM2, GIMAP2, GLYATL1B, GOLGA6L4, GPR146, GPR149, GRHL1, GTF3C4, H2AX, H2BK1, HBG1,
HBG2, HBM, HECA, HHATL, HLA-DRA, HMCN2, HNF4A, HSD11B2, IL17F, IL37, IL6, INTS12, IRAG2, ITGAM, ITK, KCNJ5, KCNK17, KHDC3L, KL, KLHL40, LBHD2, LMX1A, LRRC24, LRRD1, LRRK2,
LTA, MAD2L2, MADCAM1, MARCOL, MASTL, MCTP1, MEF2A, MEOX1, MMACHC, MMP10, MPP4, MRGPRX3, MTMR11, MTNR1B, MTRR, MUSK, MYF6, MYH4, MYLK2, MYO1E, NAA11, NDST4, NFE2, NLRP14, NLRP3,
NLRP5, NOX1, NPIPA9, NSMAF, NTRK2, NUGGC, OR10A5, OR10H1, OR1L6, OR3A1, OR52A5, OR56A4, ORAI1, OTC, OTX1, PAN2, PAWR, PCDHB6, PDCD1LG2, PEX11G, PGA3, PHF24, PITX1, PKIA, PLA2G1B,
PLA2G4B, PLEKHH3, PLVAP, PNLIPRP1, PNMA6F, PNOC, POGLUT1, PPDPFL, PRSS41, PTN, RANBP3, RAPGEF6, RAX, RGPD4, RHEX, RNH1, RP1, RUFY4, SCML4, SDC4, SEC14L1, SERPINB5, SIGLEC11, SIGLEC15, SIGLEC9,
SKOR1, SLC22A7, SLC25A41, SLC26A1, SLC6A13, SLFN12L, SMIM29, SPAG8, SPATA25, SQOR, STMN4, STPG3, SULT2A1, SUMO4, TACC2, TBC1D10C, TBC1D28, TCF23, TDO2, TEX12, TG, THTPA, TM2D3, TMEM243, TMPRSS11F,
TMPRSS15, TOR1B, TRADD, TRIM50, TSGA13, TSPAN8, TTR, TUBA3E, UBE2NL, UPK3BL1, UTRN, VMO1, WDR81, WFDC13, ZBED6, ZFAND6, ZMAT4, ZNF132, ZNF185, ZNF23, ZNF503, ZNF512

Silenced gene: PIMREG
